Ivermectin_SNU-423
Homo sapiens, Harmonizome dataset Tahoe Therapeutics Tahoe 100M Perturbation Atlas

Ivermectin perturbation in SNU-423 cell line (Tahoe Therapeutics)

Set type: drug perturbation
Association: gene-drug perturbation associations by differential expression of gene following drug perturbation
Measurement: gene expression by RNA-seq

Increased expression (100):
MYH9 SOD2 FNDC3B NAMPT DCBLD2 TRIO FN1 OGA HIF1A ARRDC3 ATP13A3 SPTBN1 NAV2 ZNF292 MSN RB1CC1 TENT5A PABPC1 VEGFA PLOD2 USP9X CADM1 ELL2 SPAG9 AFDN
FNIP1 ANLN RBM39 UBA6 IGFN1 EEF2 UGCG HELZ PHIP CCNL1 KDM3A AFF4 EEF1A1 PCBP2 HIVEP2 JMJD1C LAMP2 DENND5A P4HA1 UBE2H HUWE1 APP MKI67 ITGB1 ZNF451
SMAD3 HSP90AB1 GBE1 USP37 VMP1 PTBP3 AKT3 DSCAM KDM6A ANXA5 ZFAND3 CENPF PICALM ANKRD28 YEATS2 PHLDB2 DENND4C UBR5 OGT DDX3X ERO1A UBR4 HNRNPA1 ERRFI1 NGLY1
TOP2A SMG1 TEX10 FNBP4 TSC22D2 CKAP5 XPO1 GAS2L3 IQGAP1 TPX2 KMT2E TMEM123 METTL15 SNX9 TRPM7 SBF2 KIF4A CLTC AKAP9 SCAF8 AHR PHC3 USP47 POLR2A WDFY1

Decreased expression (100):
VIM, HLA-B, GAPDH, FTL, TMSB10, IER3, TPT1, FRMD4A, MARCKS, AKAP12, IQCJ-SCHIP1, B2M, RPS12, RPL37A, MT2A, PTMA, RPS8, RPL35A, RPL23, RPLP1, IGFBP3, HLA-A, IFITM3, ENO1, VCL,
RPLP2, HSP90B1, RPS24, SPARC, RPS6, RPS19, MAGI2, GLIS3, CALR, RPL9, ACTG1, RPS3, CTSD, CDH13, RPL36, HSPA5, EGR1, RPL19, IFITM1, RPL31, EXT1, RACK1, RPL36A, RPS23, RPL12,
S100A9, TPM4, HMGA2, ZMYND8, IFIT3, RPL26, IFI6, RPS13, RPL37, RPL7A, NAV1, RPS21, TMSB4X, AGAP1, VCAN, RPS29, RPL27A, IMMP2L, SLC38A1, BICC1, RPS25, RPL35, RPLP0, IFI16, GNAS,
RPS10, RPL5, RPL11, ENO2, P4HB, ISG15, SQSTM1, RPS14, COL1A1, INTS6, RPL34, LOC102724023, RPL38, RPL28, EGFR, TFPI, TANC2, RRBP1, HLA-E, SFRP1, ARL4C, KRT19, TENM2, BTG1, RPS27A
